Organism: Homo sapiens
Source: CM4AI KOLF21J CRISPRi Gene Perturbation Atlas, Harmonizome

Up-regulated genes (221):
BIRC3, IL31RA, MOGS, NEUROD2, UBL7, LACTB2, ZNF814, VSX2, RBBP5, AVPR1B, ESAM, RTN2, C7, MST1R, ADGRE5, RPS15, NRAS, OAZ3, HCCS, SIM2, HSD11B1L, SLIRP, ZNF726, XKR3, C9,
PNMA8A, NAAA, GREP1, TBC1D10C, HTR3E, RAMACL, ORM2, C14orf180, RBM20, RNASET2, DCSTAMP, ROPN1L, MFAP5, GIPC3, BMP3, MCM3, WNT10B, CDHR5, UQCRFS1, UBE2V1, PAGE2, RNASE9, TYMS, FAM131C, TBXT,
ARHGAP30, MED10, CD2BP2, SORT1, PDILT, PRDX3, RPLP1, ARHGAP20, RNF212B, OR1L8, C9orf57, ASCL1, USP12, IL22RA2, GCSAML, H3C14, ATP13A4, CFAP57, RWDD3, MTTP, SENP6, OR6B3, RPL11, EIF3CL, EVC,
TTC9B, WDR17, OR1C1, FGFBP1, LRRC74A, DKK1, POPDC2, RHOJ, NOS2, RNF222, TNFRSF13B, BRD9, CCDC187, CYP21A2, SPACA5, AXIN2, ADAM18, GSG1L2, DLK2, KRTAP10-6, NEUROG1, CCDC154, SLN, IFIH1, SLC22A16,
TAF1B, OR4D1, FRMD7, KPNA1, OPN4, FAM180A, PXT1, NLRP8, CYP2C19, CATSPER3, LGALS2, S1PR1, PRRG1, PLPP4, MAPK8IP1, OSGIN1, SPDYE11, HSF4, TCF21, GPBAR1, MIA, SAC3D1, GABRA4, SLC66A3, P2RX2,
SPATA22, ELOVL3, CD101, TIPE2, APOLD1, PDE1A, ABCB10, MSX2, MATN2, SH2D1B, CFI, H2AJ, OR51I2, KLF2, FBXL8, UCN, REP15, TPTE, GABRR1, PTCRA, GARIN6, C1QTNF9, SLC7A13, TMCO5A, TEKT5,
IGFL2, CTXN2, E2F6, LTBP2, OR2D2, TTC1, UBE2U, TMEM184B, RIIAD1, POSTN, TMIE, PSEN1, SPARC, ZNF45, CLEC6A, TAL2, PODN, IPO11, NOBOX, MYMK, SCN2B, CD300LF, C5orf52, SERINC4, DHH,
CFAP99, PATE2, RIPK1, TBX20, GPR21, CLRN2, NDP, ATG3, SCRT2, LOC124900192, GBP4, EVI2A, CBY2, LCN12, H3C13, ALG9, CDSN, SCG2, NFRKB, BCAN, GABRB2, PLGLB2, LOC124903372, SMIM45, TPPP3,
OR5K1, ATP6V1G1, TEX38, EPO, FSD1L, OR6B1, ZNF467, GYS2, RAB11FIP2, RFPL4B, OTUD3, PDE6A, CFAP157, PLA2G1B, TF, ATP5MGL, PPP1R14C, NDST4, ZNF366, THEM5, FADD

Silenced gene: GRIN3B
